Organism: Homo sapiens
Source: Enrichr library RNAseq Automatic GEO Signatures Human
Set type: genes differentially expressed between conditions of a GEO RNA-seq study

Up-regulated or higher (250):
FBRSL1, ZGPAT, IGDCC3, LRRN1, DEF8, SLC25A29, TRIM55, ULK1, RUNDC3A, KIF5A, TNRC18, CALB1, SOX11, PTGER4, SCAMP5, CPLX3, LRP3, EPHA3, NEUROD4, APH1B, ACAT2, TMEFF2, MLLT1, CNTN1, FLRT3,
SCARA3, ST6GALNAC5, ELAVL3, CACNA1B, MAN2A2, SARM1, FYTTD1, CELF3, DOCK3, ENGASE, BSDC1, PLA2G3, RYR1, SUSD6, OLFM3, MKNK2, TSPYL2, GRIPAP1, STX1A, MAT2A, RASL10B, DYNC1I1, SMYD1, EVX2, HCN2,
DUS1L, DPY19L1, MYC, CCDC88B, SYP, DBN1, NOX5, RALGAPA1, BASP1, ZFTA, GAP43, SCGB3A2, ASIC4, UNC119, PBXIP1, C13orf42, MAPKAPK3, CHRNB2, GJD2, SPAG1, UMAD1, PRKCB, TLCD3B, NID1, SEPTIN4,
ATCAY, IGFBP2, UBALD1, SLC22A23, ST8SIA3, KIF5C, SOCS2, KCNH2, TBC1D23, AL589743.1, SSX2IP, TBC1D9, FOSL2, STAP1, SLC6A8, PEX5L, RSKR, ABHD12B, COXFA4, CHGB, SGIP1, DECR1, TUBB3, ARHGEF9, SSTR2,
EIF2AK3, AAK1, TPH1, CPNE7, ENAM, TNNT2, MCF2L, RFFL, SCRT1, SLC35F4, NKAIN1, TAF1C, LSS, TUBA1A, DPYSL4, CLCN7, GOLGA8A, SPTBN5, PCARE, INA, CTB-134H23.3, SYNGR1, SPHK2, TMSB10, CHN1,
SCART1, DPYSL5, IGDCC4, NEB, IFI44, LAMB1, TMT1A, GABRP, ADCY1, ADGRB3, CELF2, MAPK8IP3, TUBB2B, STAT5B, UNC79, MXD4, ELAVL2, INSM2, PHLDA1, PAN2, PPEF1, CAPN1, CRACR2A, EPHA7, TEKTIP1,
FASN, TFDP2, THRB, TMTC2, ONECUT2, USP36, PCDH10, KLHL32, PLPPR1, GAS7, ZIC1, SUPT6H, CLCN4, GABRR3, USP11, MAML1, TSPAN11, ANKRD13B, DOC2A, H2AC6, DCLK2, HHLA1, BRSK2, FJX1, ZNF608,
NATD1, MYBPHL, CBX2, MYL6B, DCX, WDR45, B4GALNT4, PRDX1, MRPS30, MAB21L1, MCTP1, SREBF1, LINC02693, GPSM1, VAT1L, LDLR, CLCN6, WDR6, COL6A1, VXN, SPTBN2, LRRK1, MDK, CAPRIN2, NIPA1,
ZNF334, ST18, PTPRN, FEZF1, TNC, ROBO3, C3orf70, KDM6B, GSG1, ZEB2, MAP1A, NEFM, MYO1B, PTPRK, MATCAP1, ZBTB12, ARL4D, NCKAP5L, SEMA3C, TECPR1, SHROOM3, ABTB3, CHRNA3, CLSTN1, CHRNB4,
MET, PCBP3, FABP5, CERS4, VIM, FZR1, ZNF219, RHOBTB3, PEG10, LMTK1, STMN2, GRN, REC8, C12orf76, MYH15, ARK2C, PLXNA1, HMGCS1, SSBP2, UCHL1, GNGT1, IGSF9B, PHF14, ATAD3B, MYT1

Down-regulated or lower (250):
SEPTIN2, GALNT2, PDIA4, LIN28B, RXRG, RAB31, NPTX1, SFXN3, HEG1, ABCC4, ZNF687, SPATS2L, KIAA2012, SAMD11, RDX, BTRC, MCC, KTN1, CAPNS1, MIOS, BMPR1A, GRSF1, PAPOLA, SMYD2, HEATR1,
DOCK1, PTPRU, RAB3B, MAOA, SERPING1, KIRREL1, SKIL, DNMBP, TRIM37, ITGB1, MTSS2, HIP1, LOX, COL21A1, AP2B1, PKM, PHLDB2, GAB2, AK4, ARL6IP5, EGFLAM, DNASE2, GPM6B, PHF10, LRP4,
TRAK2, DHRS7, PPP1R2, SLC23A2, ACY1, UAP1, PRDX6, SV2B, XRCC4, ABCB10, CDK1, ZNF217, GRB10, AKAP6, VAPA, KIF21A, PGAM1, COBL, EFCAB10, CSF2RA, ID1, NEUROG1, CYLD, EPHA2, GOLPH3,
TIGAR, IKZF1, PTP4A2, HSPA13, CTNNAL1, PRNP, STX3, HSP90B1, CORO2A, RTL5, HEY1, HLTF, PPM1A, REST, CPOX, UBE2J1, DUSP10, PRPH, SPOCK1, ANXA11, TRIB1, GRIK3, LIMCH1, PROM1, SOAT1,
PODXL, GNPTAB, NUDT4, RASGRF2, RPIA, RAB4A, DLEU7, RO60, AFAP1L1, ARHGAP26, TSPAN9, TOMM20, PTPRJ, MMP2, CKAP4, ELMO1, LAMC1, TMEM245, C1GALT1, WSCD1, XPOT, IPO7, SMAD6, TUBB4B, GABARAPL1,
DRD2, IRF2BP2, TSPAN7, OCRL, PLK1, ADCYAP1R1, SCN3B, SDK2, STRADB, SGTB, ZDHHC23, FGFBP3, ARHGAP32, CTNNB1, KLHL25, FOXM1, PEA15, BLMH, RCN1, SMAD9, EPB41L2, RGL1, C2CD4C, PCDHAC2, DIAPH2,
AKT3, KDM1B, APLP2, ESPL1, TCAF1, ARSI, CRABP2, ASB4, ADD3, OGFRL1, TAGLN2, SYNPR, RABGAP1L, SH3D19, TPX2, SYT1, NUP210, TSPAN18, ZDHHC20, ANLN, AIPL1, ZBTB10, CCNI, BNIP3, NR3C1,
CD46, ENAH, DEPDC1, ETV3L, P4HA1, AURKA, PRDX3, KCNH6, NAA50, TMED5, CCND3, ANK3, WWC2, RFC1, CHST2, ADSS2, RNF11, TRAF3, OGFOD1, MPZL1, OAZ1, CCDC141, NR1D2, PCNA, DOCK8,
MT2A, NAP1L1, LDHA, PSAP, CCNB1, B4GALT1, NDC1, KIF4A, VASH1, TENT4B, GPRC5B, IL11RA, CCNA2, TOP2A, CPT1A, PTPRF, PLXND1, ENC1, IL13RA1, PARP1, MICAL2, RPN1, H1-0, PCLAF, MCMBP,
NUCKS1, HMGA2, RAB21, DDX6, LRPPRC, MYBL2, NOTCH2, SLC1A7, CNTNAP2, EMP2, CERS6, QKI, PTPN13, DPYSL3, CHST11, AMOTL2, ACBD5, ID3, TPD52, EEF1A2, DCT, PDIA2, TMEM123, SHISAL1, BEND4

Set: Musashi-1 Master Group Medulloblastoma GSE126337 1
Study: GSE126337
